LJP006 MCF7 24H-NVP-TAE684-0.37
Homo sapiens, Enrichr library LINCS L1000 Chem Pert

Set type: genes differentially expressed after treatment with a drug or compound
Resource: https://clue.io/

Up-regulated or higher (66):
ZHX2, TBC1D9, BEX1, RGS5, PNMA2, RNASET2, PNRC1, SPARC, TMT1A, ACKR3, GNG11, SELENOP, ANXA1, MKNK2, CD93, MT1E, FOXO4, HLA-E, HES1, THBS4, CCNG2, TNFSF10, MAFB, H2BC5, CLEC2B,
RSRP1, PIK3IP1, H2AC6, H1-2, PRUNE2, NR1D2, NEFL, NUPR1, TBX3, PVALB, ARHGEF3, KLHL24, SCNN1A, ERBB3, BAZ2B, IER5, BTG1, IGFBP3, MAST4, MTUS1, NUCB2, RHOB, PTHLH, CITED2, RALGDS,
BNIP3L, MXI1, SAT1, ERBB2, STON1, APOD, PEG3, MATN2, PLK2, EFNA1, MT1F, ZNF91, HBP1, ARHGDIB, NDRG1, RHOBTB3

Down-regulated or lower (42):
- ACOT7 (acyl-CoA thioesterase 7)
- CD320 (CD320 molecule)
- CDC25A (cell division cycle 25A)
- CDC6 (cell division cycle 6)
- CDK2 (cyclin dependent kinase 2)
- CLU (clusterin)
- CSE1L (chromosome segregation 1 like)
- CYP1B1 (cytochrome P450 family 1 subfamily B member 1)
- DTL (denticleless E3 ubiquitin protein ligase adapter)
- EFEMP1 (EGF-like fibulin extracellular matrix protein 1)
- ENO1 (enolase 1)
- EREG (epiregulin)
- FABP5 (fatty acid binding protein 5)
- FAM30A (family with sequence similarity 30 member A)
- FAS (Fas cell surface death receptor)
- FEN1 (flap structure-specific endonuclease 1)
- FGFR2 (fibroblast growth factor receptor 2)
- GINS1 (GINS complex subunit 1)
- GINS2 (GINS complex subunit 2)
- HSPA8 (heat shock protein family A (Hsp70) member 8)
- HSPH1 (heat shock protein family H (Hsp110) member 1)
- MCM10 (minichromosome maintenance 10 replication initiation factor)
- MCM6 (minichromosome maintenance complex component 6)
- MELK (maternal embryonic leucine zipper kinase)
- MYBL2 (MYB proto-oncogene like 2)
- NME1 (NME/NM23 nucleoside diphosphate kinase 1)
- ODC1 (ornithine decarboxylase 1)
- P4HA2 (prolyl 4-hydroxylase subunit alpha 2)
- PHGDH (phosphoglycerate dehydrogenase)
- PPIF (peptidylprolyl isomerase F)
- PYCR1 (pyrroline-5-carboxylate reductase 1)
- RDX (radixin)
- RFC2 (replication factor C subunit 2)
- SEL1L3 (SEL1L family member 3)
- SEMA3C (semaphorin 3C)
- SLC20A1 (solute carrier family 20 member 1)
- SLC5A6 (solute carrier family 5 member 6)
- SMC1A (structural maintenance of chromosomes 1A)
- TAGLN (transgelin)
- TFRC (transferrin receptor)
- TUSC3 (tumor suppressor candidate 3)
- USP7 (ubiquitin specific peptidase 7)
